Set: metrifonate-1675
Species: Homo sapiens
Database: Harmonizome dataset CMAP Signatures of Differentially Expressed Genes for Small Molecules
Set type: small molecule perturbation
Association: gene-small molecule associations by differential expression of gene following small molecule perturbation
Measurement: gene expression by microarray

Increased expression (99):
DGAT1 PRKAR1B EGFR NXPH4 MBOAT7 MAP1B PLEKHM1 SLC7A11 LAMC2 KLF2 PBX2 ARNT CASP2 KIAA0319L BCL2L10 HLCS ZFPL1 AMPD1 ARHGEF17 PDLIM5 KCNAB1 MAP1A TENT5C ACSL4 ACVR1B
SPG21 RNF125 PAWR KCTD7 IL11 SCD5 LTBP4 TIMELESS DDR1-DT HPS4 VAC14 CEP162 USP33 ARL4C MAP4K4 PLAU GM2A NDST1 CHST7 ALDOB TRAK1 AAGAB RAD51 ATN1 ELL
IKBKE ADAP2 NSD3 NMT2 GNG7 ERN2 DTX2 BCL2L2 GSTT4 PARD6B MATK HOXD9 ETAA1 CAPN10 FRK CGREF1 ZNF45 PLA2G10 HFE BTF3P11 CRMP1 FMO5 RNF126P1 MR1 PPP4R3A
EGFL7 SLC25A37 STS TXNL4A RFK STAT5B BAZ2A PRR4 CD6 JADE2 CDC42BPA SPTLC2 CERS4 SCNN1A HDAC11 RETREG1 DOCK4 MST1 STARD8 BBS9 ELP1 SIK3 ZNF227 ZNF134

Decreased expression (98):
- ABHD17B (abhydrolase domain containing 17B, depalmitoylase)
- ACADS (acyl-CoA dehydrogenase short chain)
- ACSF2 (acyl-CoA synthetase family member 2)
- ADCY6 (adenylate cyclase 6)
- ADORA2B (adenosine A2b receptor)
- AHDC1 (AT-hook DNA binding motif containing 1)
- ALG12 (ALG12 alpha-1,6-mannosyltransferase)
- ANKFY1 (ankyrin repeat and FYVE domain containing 1)
- ANO10 (anoctamin 10)
- ARRB1 (arrestin beta 1)
- ATP8B1 (ATPase phospholipid transporting 8B1)
- AUP1 (AUP1 lipid droplet regulating VLDL assembly factor)
- BATF (basic leucine zipper ATF-like transcription factor)
- BPHL (biphenyl hydrolase like)
- CA11 (carbonic anhydrase 11 (inactive))
- CAPRIN2 (caprin family member 2)
- CARS2 (cysteinyl-tRNA synthetase 2, mitochondrial)
- CBR1 (carbonyl reductase 1)
- CCDC15 (coiled-coil domain containing 15)
- CDK20 (cyclin dependent kinase 20)
- CLDN15 (claudin 15)
- CLEC16A (C-type lectin domain containing 16A)
- CLN6 (CLN6 transmembrane ER protein)
- CLSPN (claspin)
- CLUHP3 (CLUH pseudogene 3)
- COL9A2 (collagen type IX alpha 2 chain)
- CRYBB2P1 (crystallin beta B2 pseudogene 1)
- DAPP1 (dual adaptor of phosphotyrosine and 3-phosphoinositides 1)
- DBR1 (debranching RNA lariats 1)
- ECHDC3 (enoyl-CoA hydratase domain containing 3)
- EDC4 (enhancer of mRNA decapping 4)
- ENO2 (enolase 2)
- FHOD1 (formin homology 2 domain containing 1)
- FLCN (folliculin)
- FUT1 (fucosyltransferase 1 (H blood group))
- GLS2 (glutaminase 2)
- GPR87 (G protein-coupled receptor 87)
- GRB7 (growth factor receptor bound protein 7)
- GUSBP3 (GUSB pseudogene 3)
- HLA-J (major histocompatibility complex, class I, J (pseudogene))
- IFT56 (intraflagellar transport 56)
- IRF2BP1 (interferon regulatory factor 2 binding protein 1)
- ISYNA1 (inositol-3-phosphate synthase 1)
- JADE1 (jade family PHD finger 1)
- KANSL1L (KAT8 regulatory NSL complex subunit 1 like)
- KDM5C (lysine demethylase 5C)
- KIAA0894
- KIZ (kizuna centrosomal protein)
- KLF11 (KLF transcription factor 11)
- LAMB3 (laminin subunit beta 3)
- LGALS3BP (galectin 3 binding protein)
- LOC257152
- LRP6 (LDL receptor related protein 6)
- LRRC8E (leucine rich repeat containing 8 VRAC subunit E)
- LYPLA2P1 (LYPLA2 pseudogene 1)
- LZTS3 (leucine zipper tumor suppressor family member 3)
- MAP1S (microtubule associated protein 1S)
- MPP3 (MAGUK p55 scaffold protein 3)
- MRPL2 (mitochondrial ribosomal protein L2)
- MYO1E (myosin IE)
- NBEAL2 (neurobeachin like 2)
- NDE1 (nudE neurodevelopment protein 1)
- NOL12 (nucleolar protein 12)
- OR7E47P (olfactory receptor family 7 subfamily E member 47 pseudogene)
- PADI1 (peptidyl arginine deiminase 1)
- PAQR4 (progestin and adipoQ receptor family member 4)
- PILRB (paired immunoglobin like type 2 receptor beta)
- PLA2G3 (phospholipase A2 group III)
- PROCR (protein C receptor)
- PSKH1 (protein serine kinase H1)
- QSER1 (glutamine and serine rich 1)
- R3HCC1L (R3H domain and coiled-coil containing 1 like)
- RAB11FIP5 (RAB11 family interacting protein 5)
- RAB5B (RAB5B, member RAS oncogene family)
- RANGRF (RAN guanine nucleotide release factor)
- RASSF1 (Ras association domain family member 1)
- RBM42 (RNA binding motif protein 42)
- SHARPIN (SHANK associated RH domain interactor)
- SIDT1 (SID1 transmembrane family member 1)
- SLC20A2 (solute carrier family 20 member 2)
- SLC25A23 (solute carrier family 25 member 23)
- SLC36A1 (solute carrier family 36 member 1)
- SLC38A12 (solute carrier family 38 member 12)
- SND1-IT1 (SND1 intronic transcript 1)
- TAOK1 (TAO kinase 1)
- TCIRG1 (T cell immune regulator 1, ATPase H+ transporting V0 subunit a3)
- TLN1 (talin 1)
- TRAPPC14 (trafficking protein particle complex subunit 14)
- TRIM25 (tripartite motif containing 25)
- UBQLN4 (ubiquilin 4)
- VAV1 (vav guanine nucleotide exchange factor 1)
- VWA1 (von Willebrand factor A domain containing 1)
- WDR76 (WD repeat domain 76)
- YJU2 (YJU2 splicing factor homolog)
- ZNF180 (zinc finger protein 180)
- ZNF211 (zinc finger protein 211)
- ZNF552 (zinc finger protein 552)
- ZNF668 (zinc finger protein 668)
